Mouse peripheral adipocyte 6 months vs 18 months GSE25905 aging:298
Mus musculus, Enrichr library Aging Perturbations from GEO

Study: GSE25905
Set type: genes differentially expressed between older and younger samples
Resource: http://www.ncbi.nlm.nih.gov/geo/

Up-regulated or higher (212):
Sfrp1, Bet1, Tlcd2, Tmem54, Zfp991, Nmrk1, Nsdhl, Zfp260, Eif2ak2, Rgs7, Mrc2, Scin, Zfp772, Osgepl1, Zfp763, Zfp960, Cela1, Il13ra2, Arhgef37, Casp1, Zfp72, Rmrp, Lurap1l, Eya4, Zfp626,
Zkscan8, Zfp719, Gbp3, Aass, Ift70b, Chn1, Stard6, B230354K17Rik, Lipf, Fdps, Pcdhb22, Rprl1, Tec, BC051142, Rfc4, Cyp2r1, Ptcd3, Epdr1, Gm11517, Ddah1, Atp10a, Dars1, Dsel, Zfp518a, Zfp429,
LOC100048884, Lgals9, Zfp983, Pde7b, Fads2, Zfp273, Akr1b8, Ppp2r5b, Orc4, Gm7609, Gys2, 3110053B16Rik, Zfp617, Zfp943, Mtarc1, Gm5627, Mal2, Hephl1, Zfp873, Nipsnap1, Zfp781b, Rmp24, Tlr3, Eef1akmt1, Hapln3,
Pkia, Cimap1c, Vaultrc5, Zfp931, Zfp26, Zfp955b, Sp140l1, Insig1, Ift70a2, Zfp40, Zfp268, Otop1, A630089N07Rik, Cdkl4, Klhl13, Fap, Angptl8, AA987161, Gask1b, Hdac9, Plaat1, Zfp120, Abcb4, Fbxo36, Adgb,
Dzip3, Ctnna3, Prune2, Bcat1, Csprs, Trmt2b, Tlr8, Zfp81, Mup7, Zfp937, Tsen15, Slc2a10, Zfp946, Zfp51, Or8b9, Ice2, Zfp986, Mup2, Snap29, Msmo1, Des, Rab27b, Vegfc, Slc22a4, Glrb,
Ranbp17, Tmem126b, Elovl6, Tfr2, Vamp7, Plekhh2, Olfml3, Zfp229, Nifk, Ugt3a2, H2-DMb2, Hoxc10, Mlkl, Gm10509, Slc60a2-ps2, Fibin, Rbbp9, Idi1, Arl14ep, Trdn, Ccdc141, Cops2, Sult1a1, Zfp825, Gldc,
Mup20, Ntm, Ccdc152, Lss, Samd9l, Hgf, Pnpt1, Matn2, Map9, Sycp3, Aard, Cck, Zfp322a, Ptgfr, Reps2, Ogn, Lratd1, Chrna5, Crisp2, Nrip2, Zfp942, AI987944, Rpp40, Bbs4, Ppcs,
Nxf3, Rarb, Hoxc6, Alb, Mrps22, Inip, Folh1, Trim69, Tm7sf2, Mup1, Zfp1008, Cox7a1, Cyp2f2, Prrx1, Zfp930, Rnf139, Zfp975, Prkra, Pdgfd, Lactb2, Pm20d1, St6galnac5, Ubd, Ccdc125, Exog,
Cpt1b, Acss2, Spaca1, Zfp563, Ct55, Sorbs2, Ms4a6d, Sf3b6, Zng1, Zfp87, Sh2d4a, Cibar1

Down-regulated or lower (388):
Etl4, Entpd1, Serpina3b, Errfi1, Snca, Slc15a3, Snora28, Fgl2, Cxcl1, Cd93, Lilrb4b, Fbf1, Adgrf5, Bcl3, Med13l, S1pr1, Prtn3, Cmtm3, Lrrc8c, Pmp2, Ets2, Srf, Socs3, Rnf125, Sema6a,
Crispld2, Dab2, Gfpt2, Etv3, Stat3, Mcl1, Cldn5, Cxcl10, Ccl9, Adig, Mir328, Snord53, Shank3, E030011O05Rik, Has1, Noct, Gcnt2, Egr2, Chst1, Snora23, Hba-a1, Rel, Hbegf, Hcar2, Aff1,
Snord49a, Il1r1, Alox5ap, Tie1, C5ar1, Fyn, C3ar1, Retnla, Heg1, Slc38a5, Clec4e, Gas6, Sema6b, Rab15, Klf6, Il15ra, Slc25a25, Wsb1, Ptx3, Id3, Ccl3, Zfp36l1, Gypa, Olr1, Zfand5,
Sbno2, Rhoj, Ccl2, Rasip1, Hk2, Il1b, Garre1, Rab20, Gem, Snord87, Rnf144b, Casp4, Tgfbi, Il4ra, Csf1r, Chka, Pde4b, Hilpda, Pmepa1, Rbp7, Cemip2, Cd86, Garin1a, Tubb6, F13a1,
Uap1, Erdr1x, Dusp8, Rhd, Snord95, Ear10, Btg2, Sema7a, Tns1, Pecam1, Rsad2, Rnase2a, Wasl, Mir27a, Jund, Ear2, Cd53, Srxn1, Cd83, Arhgdib, Mir199a-1, Usp17ld, Eng, Sik1, Nfil3,
Kdm6b, Znrf1, Wt1, Sox7, Slc16a6, Pdpn, Slco2b1, Adamts1, Ier3, Gpr152, Il17ra, Aqp1, Nnat, Plaur, Mamstr, Jun, Trib1, Tmsb10, Plekho2, Il6, Plek, Laptm5, Prg2, Pgf, Ncf1,
Emp3, Flt1, Fndc1, Pnet-ps, Plxnd1, Lrrc32, Selp, Icam1, Fam43a, Tra2a, Clec7a, Marcksl1, Ubald1, Cyyr1, Ptgs2, Ednrb, Eid3, Nfkbiz, Rnd3, Bcar3, Birc2, Myc, Lilrb4a, Tnfaip6, Txnrd1,
Atp2b4, Itpkc, AY036118, Slfn2, Thbs1, Rasgef1b, Clec4d, Emilin2, Ms4a4a, Ell, H3f3b, Anpep, Myh9, Cxcr4, Klf4, Ctss, Ccl24, Ltbp4, Mrgpra2a, Ier2, Rnd1, Cd163, Fn1, Adgre1, Fosb,
Zc3h12a, Irs2, Spry2, Inmt, Mt2, Tm4sf1, Cd300ld5, Fam20c, Rpl30, Csrnp1, Ccrl2, Hbb-bt, Slc7a11, Rgs16, Frat2, Gprc5a, Kcne4, Sele, Litaf, Mgl2, Adamts4, Procr, Fam110c, Zfp36, AI503316,
Cybb, Kcnj2, Cebpd, Slc4a1, Bag3, Rps13, Tagln2, Ifi205, Acvr1b, Rhag, Ahsp, Pld4, Lyz2, Rcan1, Sting1, Ear1, Tnf, Has2, Alpk1, Map3k6, Cdh5, Alas2, Vegfa, Gm10754, Btnl9,
Clec10a, Tspan2, Snord82, Zbtb10, Cxcl16, S1pr3, H2-Ab1, Pirb, Mpeg1, Serpine1, C1qb, Tas2r143, Apold1, Cd24a, Enc1, Ptger4, Ly86, Birc3, Dxo, Pitpnc1, Cxcl2, Ccl6, Prkcg, Ccl4, Ecm1,
Slfn4, Gpnmb, Dnajb4, Slc38a3, Snord14d, Adrb2, C1qc, Ctla2a, Cd74, Adcy5, Rhou, Fosl1, Gch1, Rab7b, Arid5a, Nlrp3, Maff, 9530009G21Rik, Arid1a, Rell1, Tspan7, Snord16a, Esam, Lima1, Egr1,
Phxr4, Snord73b, Zbtb16, Tnip3, Arl13b, Tnxb, Slc2a3, Mustn1, Fabp9, Sema4c, Ccnl1, Eps8, Nr4a1, Sh3pxd2a, Slc2a1, Prnd, Lyz1, Junb, Vasn, Cd14, Cfp, Plau, Bach1, Ear12, Ptpn2,
Itgb2, C1qa, Ptprb, Ndrg1, Mrc1, Cish, G530011O06Rik, Ca4, Igf2bp2, Nr4a3, Prg4, Clcf1, Ptafr, Tnfaip2, Acod1, Adgrg1, Slc22a5, Lsmem1, Dennd3, Timp2, H2-Eb1, Fdx1, Trem1, Fosl2, Nrros,
Lncenc1, Epb42, Irf4, Zyx, Flnb, Gpx1, Snord14e, Klf2, Adgrl4, Tnfaip3, Trpv2, Lyve1, Myo1b, AI607873, Ear6, Hbb-b1, Nfkbia, Sdc4, Atf3, Mir23a, H2-Aa, Rnf19b, Sphk1, Igfbp6, Agt,
Phlda1, Notch3, Wfdc17, Cldn13, Dnajb1, Dhx40, Pf4, Kdr, Pxdc1, Tyrobp, Sde2, Ccl7, Pgm1
